Gene set: CPC019 PC3 24H-BRD-K86899078-10.0
Species: Homo sapiens
Database: Enrichr library LINCS L1000 Chem Pert
Set type: genes differentially expressed after treatment with a drug or compound
Resource: https://clue.io/

Up-regulated or higher (45):
ADH5, APOE, ARHGAP19, ARHGAP22, ARHGEF6, ATF1, ATP1A1, ATP2B1, BAX, BIRC3, C6orf62, CACNA1D, CEP85, CMAS, CNOT8, CYP2R1, DEFB1, DNMT3L, EDEM3, EPOR, ESR1, FOXC2, GALR2, GAPDH, GULP1,
HNRNPH3, IL27RA, IPO9, JPT2, KCNC3, MTMR7, NOS3, NR3C1, PLXDC1, PLXNA1, PPIL2, PRKCI, PTK2B, REX1BD, RFX1, RTN3, SLC27A3, SLC29A1, SMC1A, SNCA

Down-regulated or lower (51):
- IKBKE (inhibitor of nuclear factor kappa B kinase subunit epsilon)
- STAT5B (signal transducer and activator of transcription 5B)
- AMD1 (adenosylmethionine decarboxylase 1)
- FLNB (filamin B)
- CCPG1 (cell cycle progression 1)
- CYB561D2 (cytochrome b561 family member D2)
- CASP7 (caspase 7)
- ADAM3A (ADAM metallopeptidase domain 3A (pseudogene))
- HIF1AN (hypoxia inducible factor 1 subunit alpha inhibitor)
- CNOT4 (CCR4-NOT transcription complex subunit 4)
- GUCY1A2 (guanylate cyclase 1 soluble subunit alpha 2)
- TSPAN4 (tetraspanin 4)
- CENPA (centromere protein A)
- ADAM5 (ADAM metallopeptidase domain 5 (pseudogene))
- C1orf21 (chromosome 1 open reading frame 21)
- ARL1 (ARF like GTPase 1)
- DDX5 (DEAD-box helicase 5)
- BCL6 (BCL6 transcription repressor)
- ADGRE3 (adhesion G protein-coupled receptor E3)
- CES3 (carboxylesterase 3)
- EED (embryonic ectoderm development)
- ZNF862 (zinc finger protein 862)
- ATP6V0A2 (ATPase H+ transporting V0 subunit a2)
- MYL9 (myosin light chain 9)
- ATG4B (autophagy related 4B cysteine peptidase)
- BCL2L1 (BCL2 like 1)
- ACTB (actin beta)
- DAXX (death domain associated protein)
- AURKA (aurora kinase A)
- C8A (complement C8 alpha chain)
- H2AC6 (H2A clustered histone 6)
- KCNMA1 (potassium calcium-activated channel subfamily M alpha 1)
- CLSTN1 (calsyntenin 1)
- CHD9 (chromodomain helicase DNA binding protein 9)
- NIPSNAP1 (nipsnap homolog 1)
- TIMM17B (translocase of inner mitochondrial membrane 17B)
- ATP8B4 (ATPase phospholipid transporting 8B4 (putative))
- UBE3B (ubiquitin protein ligase E3B)
- ZNF91 (zinc finger protein 91)
- CATSPERZ (catsper channel auxiliary subunit zeta)
- DDOST (dolichyl-diphosphooligosaccharide--protein glycosyltransferase non-catalytic subunit)
- ANKRD36BP2 (ankyrin repeat domain 36B pseudogene 2)
- GZMK (granzyme K)
- ETV7 (ETS variant transcription factor 7)
- FBN1 (fibrillin 1)
- APC2 (APC regulator of Wnt signaling pathway 2)
- TMEM242 (transmembrane protein 242)
- CNPY2 (canopy FGF signaling regulator 2)
- AMH (anti-Mullerian hormone)
- DUSP3 (dual specificity phosphatase 3)
- C22orf46P (chromosome 22 open reading frame 46, pseudogene)
